Aprepitant
Homo sapiens, Enrichr library LINCS L1000 Chem Pert Consensus Sigs

Set type: genes differentially expressed after treatment with a drug or compound
Resource: https://maayanlab.cloud/sigcom-lincs/#/Download

Up-regulated or higher (249):
POU2AF1, CD8A, MYH11, HOXA10, C1R, OLR1, TGIF1, SCD5, TXNDC9, NSG2, NRIP3, LDLRAP1, CASP10, RAMP1, NELL2, COL7A1, CDC42EP3, AQP3, FEZ1, TMEM158, ACSL5, PHLDA1, ZWINT, RNPEP, EIF5A,
SCD, TIMP3, DHFR, KRT7, SNAP25, CST1, THBS1, NNMT, PTS, CCL5, CCND1, HMGCS2, DKK3, SLC2A3, DACH1, AIM2, KRT19, SLC1A3, ABCC5, CDC42SE1, STC1, HAT1, TMPRSS2, FAP, PRKAR2B,
GREM2, IFITM1, SORBS2, DNM1L, PSMC3, LUM, CDX1, LEF1, TKT, KRT18, STMN4, HOMER3, CXCL12, GNA15, SLC26A2, TMEM259, DLC1, PLAAT4, SOCS3, SCARB2, SLC7A11, DLGAP5, STAP2, CEACAM5, REG3A,
EIF5, INA, BEX1, IFI16, HMGCS1, DUOX2, PXDN, RNH1, ALCAM, TK1, POSTN, NR4A1, NFKB2, ACTA2, ENG, LGR5, ARHGEF12, RTN3, SLCO1B3, TPM4, CHN2, MYLK, AGR2, ENC1, IGFBP4,
CNN1, LCN2, TBC1D9, FCGR2A, RAD23B, CEACAM7, TNFRSF17, TRIB2, COL10A1, S100A9, TMEM123, ECM1, KRT8, IFITM3, ABCC3, PCSK1, CHST15, TAF15, CDC20, COL6A2, OPHN1, IFRD2, TYMS, HMBS, HEPH,
TGM2, FOXA1, NASP, LDB2, TMEM47, RHOBTB3, RAD51C, NRGN, STUB1, BMP7, ACTG2, GRIA2, TRMT5, CCNB1, WT1, HNRNPM, INHBA, CTSZ, CNTNAP2, CLEC11A, AUTS2, FUT8, MDK, NID2, DENND1B,
TFF1, EAPP, HEG1, PKM, PGGHG, TSPAN4, EPHB2, PRF1, MMP1, THBS2, NKX3-1, IFI30, KIF20A, TIMM9, GREM1, SERINC5, STMN2, IL2RB, PF4, RRM1, COL6A3, PLPP1, TRAF5, NT5E, CASP1,
TCTN2, DHCR24, LMNA, CARTPT, NUSAP1, COL1A2, ASS1, WNT5A, TMC6, SECTM1, S100A8, TRANK1, PNOC, MMP7, ALDH3A1, CYP1A2, RAB31, FXYD5, LMNB1, VSNL1, ST6GALNAC2, SCG5, PDLIM3, IRS2, LPAR2,
NUCKS1, VCAN, ADM, MLPH, ATP10B, NR2F1, SDC1, PIM2, NREP, BASP1, APOL6, KDM5D, TSPAN1, DNASE2, CEMIP, L1CAM, CDC25B, PTGES, MCM6, CENPU, MARCKSL1, MZB1, LBH, GPX2, DUSP5,
IGFBP5, SLC38A2, TAGLN, RNF19B, TSC22D1, IFNGR1, GADD45B, MMP11, MAPKAPK2, SLC75A1, HACD1, SMARCB1, HMMR, DHRS9, GPRC5A, GALNT7, ACP2, HOXC6, C1S, GPA33, PLAT, AMIGO2, TENT5C, IFITM2

Down-regulated or lower (240):
ABCA5, ABCA8, ABCG1, ABLIM1, ACOT9, ACSM3, ADGRG6, ADGRL2, ADIRF, AKAP9, ALB, ALDH1A1, ALDH2, ALDOB, ANK2, ANKRD11, ANXA1, ANXA3, APOD, ARG1, ARHGAP29, ARHGEF10, ARMCX2, ARPP19, ASCL1,
BBOX1, BDH2, BICD2, BMP4, CA2, CAPN6, CAV2, CDH1, CDO1, CDR2, CELF2, CHPT1, CHRDL1, CLEC3B, CLGN, CLU, COBL, COCH, COL21A1, COL9A3, CPA3, CPE, CRABP2, CREB5, CRISP3,
CTSH, CXCL14, CXCL2, CYP26B1, CYP4B1, DAB2, DDX42, DEFB1, DIDO1, DKK1, DLK1, DNAJA3, DPT, DSG1, E2F2, EGFL6, EML1, ENPP4, F2RL1, F5, FABP3, FAM149A, FAM162A, FBN2, FGFR2,
FGFR4, FHL1, FMO1, FOXO1, FXYD2, GATM, GLDC, GPC3, GPER1, GPM6B, GPX3, GRAMD1C, GSTA1, GULP1, HAL, HERC1, HGD, HMBOX1, HSPA4L, IFI27, IFI44L, IFRD1, IL17RB, IL33R, IMPA2,
IQGAP2, ISCU, ITIH5, ITM2A, JAG1, JMJD6, KCTD12, KLHDC10, KLHL21, KLHL41, KLK11, KLK7, KRT1, KRT10, KRT14, KRT23, LPL, LRBA, LRIG1, LRRC17, LTF, MAF, MAGEA11, MAOB, MAPRE2,
MARK1, MATN2, MCAM, MECOM, MED14, MEOX2, MICA, MPC1, MRS2, MT1E, MT1X, MTCL1, MTUS1, MYBPC1, MYLIP, MYO6, NAV2, NCALD, NCK2, NDRG1, NFATC3, NFE2L1, NFIB, NOD2, NOTCH2NLA,
NPIPB3, NPTX2, NR3C1, OFD1, OGN, ORM1, P2RY14, PAK1, PALMD, PCDH9, PCOLCE2, PDZD2, PEG10, PFN2, PIPOX, PKIA, PLAAT1, PLAGL1, PLEKHB1, PLS1, PLTP, POLG2, PPARGC1A, PPM1B, PRAME,
PROM1, PRSS21, PSIP1, PTHLH, PTPRZ1, RAB11FIP1, RAB40B, RAI2, RASA4, RASSF2, RBP4, RGCC, RHCG, RLN2, RPL10, RPS26, RRAGD, RUFY2, S100A10, SCAF4, SEC11A, SECISBP2L, SELE, SELENOW, SERPINA5,
SERPINB9, SESN1, SGCE, SGK1, SH3BGR, SLC2A5, SLC3A1, SMARCA1, SOBP, SOX9, SPP1, SRPX, SULT1C2, SYNM, TACC2, TACSTD2, TARBP1, TARDBP, TEX2, TGFBR2, TGFBR3, THBD, THBS4, TJP2, TMX4,
TNNC1, TOB1, TRPS1, TSPYL5, TUBB2B, UCHL1, VNN1, VPS35, WIF1, WWTR1, ZNF185, ZNF586, ZNF7, ZNF750, ZSCAN16
